Organism: Mus musculus (genes given as human orthologs)
Source: Harmonizome dataset RummaGEO Drug Perturbation Signatures
Set type: drug perturbation
Association: gene-drug perturbation associations by differential expression of gene following drug perturbation
Measurement: gene expression by RNA-seq

Increased expression (76):
AMIGO3, AOC2, ARC, ARL4D, BTG2, C11orf96, CBX4, CCN1, CCNL1, CCNO, CHKA, DIPK2A, DLX5, DNAJB1, DUSP1, DUSP6, EGR1, EGR2, EGR3, EGR4, EMD, ERF, ERRFI1, ETV3, FBXO33,
FOS, FOSB, FOSL1, FRAT2, GADD45B, GADD45G, HSPA14, IER2, IER5, IRF2BP2, IRF2BPL, JUN, JUNB, KDM6B, KLF10, KLF16, KLF6, LMBR1L, LYSMD3, MAFF, MAML1, MCL1, MEX3B, MIDEAS, MKNK2,
MSANTD7, NFKBIZ, NOCT, NPAS4, NR4A1, NRN1, OPN1MW, PCDH8, PDE4D, PER1, PIM3, PLK2, PLK3, PPP1R15A, PTBP1, PTP4A1, RPS27A, RTL5, SERTAD2, SIAH2, SIK1, SRF, SRSF5, STIL, TIPARP,
UNC45A

Decreased expression (19):
- CTU1 (cytosolic thiouridylase subunit 1)
- DYRK3 (dual specificity tyrosine phosphorylation regulated kinase 3)
- ETAA1 (ETAA1 activator of ATR kinase)
- EXO5 (exonuclease 5)
- LIG4 (DNA ligase 4)
- SENP8 (SUMO peptidase family member, NEDD8 specific)
- ZBTB26 (zinc finger and BTB domain containing 26)
- ZKSCAN4 (zinc finger with KRAB and SCAN domains 4)
- ZKSCAN8 (zinc finger with KRAB and SCAN domains 8)
- ZNF319 (zinc finger protein 319)
- ZNF329 (zinc finger protein 329)
- ZNF397 (zinc finger protein 397)
- ZNF48 (zinc finger protein 48)
- ZNF646 (zinc finger protein 646)
- ZNF697 (zinc finger protein 697)
- ZNF791 (zinc finger protein 791)
- ZNF8 (zinc finger protein 8)
- ZSCAN2 (zinc finger and SCAN domain containing 2)
- ZSCAN20 (zinc finger and SCAN domain containing 20)

Gene set: GSE175920_0_v_2_nmda_mouse
glun3a control strain c57bl/6 saline primary cortical neuron culture vs gfp bdnf1h strain c57bl/6 bdnf primary cortical neuron culture (RummaGEO, )
Study: GSE175920
Link: https://rummageo.com/term-search?q=GSE175920
